GSE217115_2_v_0_alectinib_mouse
Mus musculus (genes given as human orthologs), Harmonizome dataset RummaGEO Drug Perturbation Signatures

ea2 dmso cell line eml4 alk control time day vs ea2 alectinib cell line eml4 alk 100nm time day (RummaGEO, )

Study: GSE217115
Link: https://rummageo.com/term-search?q=GSE217115
Set type: drug perturbation
Association: gene-drug perturbation associations by differential expression of gene following drug perturbation
Measurement: gene expression by RNA-seq

Increased expression (1467):
SLC44A2 NLRX1 CPLANE1 PSD LZTS2 FHDC1 DOK6 SLC40A1 CHPT1 ABHD14B ADTRP SHPK FHOD3 FBXO17 EPDR1 FAXC CDK18 CNGB1 HECW2 CDH17 GASK1A ATOSB WWC2 COL12A1 KLHL30
OSBPL5 ZNF821 SLC7A7 TNS2 OS9 MAP1LC3B PRRX1 CFAP300 CH25H PARP12 DSE PDLIM5 TPM2 TMEM64 NUAK1 ASTN2 DYNC1I2 UBE2U TUFT1 KCTD9 TTC33 SNX18 RMDN2 INHBA ACOT13
LRRC8D SFXN3 LIMS2 NMNAT3 POU6F1 POR MAOA NFKBIA ATP6AP1 DOK4 CHRNA3 CDH2 PTCHD4 PAG1 SNTA1 NRP1 B4GALT1 VAMP8 ZBTB10 IRGQ F8 H2AC25 CDC42BPA COL5A1 VSIR
DUSP1 VPS52 DPP4 TSGA10 HPX INPPL1 CTHRC1 PHLDB2 GRIA3 SRI ANGPTL4 TNFAIP3 LRRC39 BAHCC1 TRABD2B ALS2CL ALX1 TLE3 KIRREL3 PJA2 ARL6IP5 NIPA1 SLC31A2 SHOX2 SMG1
MAP3K9 YIPF4 FBXO8 RADIL ALDH6A1 WWP2 DSTYK GOLIM4 TMEM140 TSC22D1 POGLUT3 PIEZO1 CHRNA1 RSRP1 RNF122 RAB8B TULP4 ATL1 CDKL5 RIPK2 PDK2 CLMB PARP14 TMEM220 DPM1
MAPRE3 WNK4 SBSN MFN2 TMEM126B PHLDB1 SPTAN1 CD24 RBFOX2 IFI27L2 TNK2 LRRC4C LAMA2 KAT2B MARCHF3 ALPK1 PIK3R1 PRTG GDPD2 MCAM GDF9 LANCL3 SNRK SPTA1 TMEM44
CRIP2 WNT10B ARRB1 FKBP15 HSF4 CRYGS MDFIC ADAMTS5 MAN2B2 ELMO1 ZNF322 NOTUM RIDA FAR1 RABGEF1 LTO1 AAGAB GJB3 PARP10 VPS33A ATRN RESF1 DCTN1 CGREF1 MSI2
CSTF2T LHFPL1 TRIM36 CAVIN2 GUCY2F SMARCD3 H6PD GNAI1 EPB41L1 FYCO1 ADD1 PLA1A PCDHB15 MYCL TCAF1 TMEM231 SLC38A4 SLC29A3 ADAMTSL4 GPC4 TRIM2 EPHX2 HIP1R ABCD3 BMP4
IKBKG PLEKHG2 TRIM56 RB1CC1 FGD3 PDK4 ZNFX1 SATB1 CTNS DNPEP CFAP99 STON1 PCMTD2 SLC6A7 ARHGEF6 RIPK4 LAPTM4A DTNA PLSCR4 HECW1 CITED2 EDA PGBDF CDKL1 COPZ2
KCNE2 ZNF276 DCLK1 COL9A3 CPA6 ID3 ANTXR1 SLC12A7 XCR1 LYPD6 OPTN NDRG3 CAMK1D GULP1 PIAS1 NFKBIZ ZHX3 SNED1 MARVELD1 PRKD1 GPNMB SLC9A6 SETBP1 JAK1 SSPN
TUBB2A NCAM1 FOXQ1 INKA1 RIC1 RBL2 KRT14 SEC16B PPFIBP1 QSOX1 CLU FNBP1L CACNA1G HIPK3 C1orf216 F7 CCDC180 CLDN12 CHD3 PLD2 UCHL1 ATP6V0E1 CRYAB CYSLTR1 CTPS1
PRCP SPEG MRAS RASSF9 ADCY6 IQANK1 CILP2 IL6ST MMP24 TDRP ZNF282 CEP126 ADGRG6 SLTM RGS4 MISP PCDH18 COL4A5 ARHGAP24 TACC2 ANXA1 KIDINS220 IRAK3 MFSD11 DIXDC1
TMEM38A NEU3 BMF TTYH2 NELL2 IGSF10 ARL6IP1 NACC2 SERINC5 IGF2 CLIC4 TCF25 ANGPT4 AMOTL2 MARCHF2 HSDL2 KIAA0232 GDAP2 NOL3 ANKRD12 TRAFD1 LRRC73 AXIN2 CORO6 C1QTNF1
CALD1 PRDX2 SLC51B SOHLH2 ARHGEF18 EFEMP1 HAPSTR1 VAMP5 PEX13 GABRE DAAM2 ARHGAP36 TSPYL4 PHKA2 DSPP MSLN KPNA4 KCNU1 STARD13 XPNPEP2 FADS3 CD2AP TLR2 STAT1 MAP3K20
IPO13 SMPD3 SAMHD1 VPS35L ATOH8 EPHB3 CLEC3B WDR17 ACADVL NPEPPS PLBD2 CACUL1 HECTD3 CCPG1 ACTN1 RHO IQSEC1 ATP1B1 OXSR1 ANP32A PARVA NEDD4 FSCN1 SCN2A ZYX
HGF FGD4 CELF2 RHOU CREB3L1 FZD2 COLQ MYO10 PPP1R12B TCP11L1 RBM5 KLHL22 LOXL4 LRRC75B AVPR2 KRT7 FRS2 SGK3 ABI3 EPB41L4A ANXA10 EEF2K GAB1 PTPRK ADAM12
BRPF3 FBXO30 AP2A2 GDE1 MMP28 AGO4 NEGR1 HECA PIK3C2A UHRF2 LDHAL6B CHP1 OMD CREBRF SLC39A3 AKAP9 SRRM2 BIRC2 TMCC1 FZD6 CDHR3 LURAP1L USP22 TENT5C ST3GAL2
TRIM3 CCL20 ZNF316 ERLIN2 WDR44 ETV3 GNB4 TBCCD1 TRIM16 GJA1 RORA PLIN4 CYS1 NWD2 TMPRSS2 ZNF3 TICAM1 PHYH RUNX2 UNC5C FEZ2 DENND5B GPR39 ITPRIPL2 ACADSB
KIF9 COL11A2 NUMA1 AKAP8L PYROXD2 JUP SORBS2 SHISA4 HP OSGIN2 CUX1 GALNT9 ANKRD55 SPART GLRB WSB1 RASGRP3 LONP2 NEDD9 HADHA SLC44A3 ANKRD1 GPRC5C HTRA1 C1orf116
AP5Z1 CCN5 IGF1 ABCD1 CLIP2 UBE3B MYH11 APBB1 PSCA TJAP1 RNF39 PHC3 TMOD3 PLXNA1 KLC4 ZC3H12A OBSL1 PON3 P2RX5 CALCOCO1 CTDSP2 FGF22 NRG1 IRS2 PTGER4
ACP2 TMC6 ELFN1 TRIM59 BPNT2 MYL9 SYNRG COBLL1 PLA2R1 MYO1C CASZ1 EBF4 TWF2 BCL7A ATP6V0D1 FOXG1 TG CCR6 COL1A2 ACKR2 EDN1 GADD45G NIPAL1 MFGE8 DBN1
MEIS1 PGAP3 CPOX SLC4A3 EPN3 ORM1 TEX264 TMUB2 ZFP36L1 ZNF436 MYO9B WDR45 ABLIM1 SH3TC2 TSPAN5 KIAA0408 OSBPL3 FZR1 PDE4D MAP2 TRIM7 ZNF518B TTC28 AHNAK2 MCC
RFLNB LAMC1 FOXD1 AMER1 MPDZ CYP39A1 DECR2 ENHO SMIM8 ZFP90 SCRN1 PRR13 SLA FAM219A EYA4 APP STX11 CNPPD1 RFTN2 DNAI2 MLYCD XAF1 GNAQ UBD ARHGAP28
PAPOLG PCYT1A ZUP1 BEX3 HCFC2 CUL7 LGALSL CFAP69 SRL DAPK3 TRPV6 MTCL3 MYORG NOS2 DPP7 MRGPRE CFAP100 SLC6A4 ST8SIA4 GP1BA OTX1 VPS26B GTF2I FBXL3 SMAD9
SEMA3F VPS41 ERCC5 SPATA20 PLPP1 MFAP5 C3orf70 NEDD4L ME1 COL6A1 MVP PNPLA2 AHNAK TLN1 ERBIN CPT1A LDLRAD4 CSF1 GREB1L IST1 TAF7 CDSN CYP26B1 SGK1 KRIT1
TSPYL1 DNALI1 SELENOM P3H3 KIFC3 SMPD1 GADD45B FHL1 FTL LGALS9 KLHL24 PAX8 LHX9 ARFGEF2 PLXNB3 CLN5 KMT2C SNX8 CTSA AJUBA INVS WNT2 GRK5 FAM168A S100A16
IRAK1BP1 CREB3 GM2A ENG ZSCAN20 USP19 KDM5A TBC1D9B TERF2IP FOSL2 APOL6 PEA15 PSAP CCDC39 LTBP1 TBL1XR1 HIP1 SAMD3 WASHC2C PKP1 GSE1 ITGA2B SLC25A12 SLC4A10 HSD17B11
TRDN MAP4 SIPA1L1 PMEPA1 SH3BP5L GABRA3 PHLDA3 NISCH ESRP2 ARHGAP4 WDPCP RSPH4A CCDC80 APMAP DECR1 PAFAH2 CLTB RAB3GAP2 CHMP4C SYN3 MTUS1 COL2A1 ITGA11 OXR1 SLC35A5
DNAJB6 COL8A2 HSPG2 ABCC5 TPM1 TMEM150A MGST1 EPHA7 ZC4H2 PGAM2 PBXIP1 CACNA1A CROCC2 SYT11 DUSP13A NR4A2 ADAMTS1 LRRC51 LPAR4 LNPEP RND3 EPHA4 CABLES1 FAM20A VNN1
ZSWIM8 TNIK MFSD1 SSBP2 MARCHF5 KIFAP3 RIMS2 TMOD2 FNDC7 LLGL2 VEGFC APOB CSMD3 ZKSCAN5 MAB21L4 KLHDC8B NPAS2 SLC39A13 LGALS3 ZC2HC1A RNF215 SETD1B PKN1 ZFHX4 PLEKHG4
FAS DYNC1LI2 KRT80 CAV1 LTBP4 KLHL18 LIMS1 SEMA4F SOD3 ZFYVE1 EPHX1 GJB4 ULK1 FAM174A LRGUK LUZP1 MEGF9 UBXN4 ITGB5 TAPBP CCDC9B EXT1 CRACR2B HERC3 MFSD8
RPGRIP1L KCTD1 TTLL6 CTNND2 SRGAP1 CAVIN4 ST3GAL5 RPS6KB2 KLF10 CHRNA5 PGRMC1 MAP7D1 ADAMTS6 BDH2 AKAP13 MOSPD1 TAX1BP3 KCNA4 ERBB2 ATP2B4 PACS2 PIK3IP1 GPC1 OCEL1 SUMF1
ULK2 BAZ2B TNFRSF11B APBB2 REP15 ENTPD2 IKZF2 ENAH AFF1 PBX1 RING1 GALNT10 RAB11A CRLF1 CEP350 NDNF BRIP1 ITGB6 PAPSS2 SHROOM4 RAPSN ENOX2 LIPA PRKAB2 MCUB
C1S IFT70B ARID3A THEM6 SYF2 THBS1 SUPT5H BCL9L TNS3 CCDC102A FAM229B PRKCE FARP1 TMEM130 SEC62 UQCC1 CREBL2 BICD2 FNDC3B TENT5A RASGEF1B SPHK1 PRR7 ETS1 RNF24
TAPBPL RNF43 VIM PXMP4 TFPI CASD1 BAG3 WBP1L WNT9A RSU1 ZNF784 LCTL TENT5B FZD5 CDKN1B BRINP3 GLS2 RASL12 SERTAD4 CYB5A PEF1 BCL11B VWA8 CLSTN1 SHANK2
CACNA1D TSSK2 SNX10 PIK3CB DYNLT3 PTCH1 MTCL2 SYNPO2 SNX16 SKI FKBP10 LAMP1 FAM234A RP2 ZNF394 CDC42EP1 MAGI3 NREP VPS37C EGFR FLNC PERM1 NFIB LRP2 LXN
PAPPA UBA2 MUSTN1 TMEM106B CHFR PCBP4 CRBN REL MMP14 EPS8L2 NEURL1 ARSJ P4HA3 NEK9 CTSF SPSB2 WDR81 ATP2C1 FARP2 SYNC ARHGEF19 C6orf62 IL10RB MMP11 ZHX2
HPGD MPG SCX ADCY9 CD109 COMT BFAR LHX1 STXBP6 MACO1 LARGE1 STMP1 IP6K1 SPARC NEK3 TCEAL9 RAB32 SIRT2 DENND6A DFFA PLCB4 MLLT3 ZHX1 MMP15 FMN1
LAMP2 TNRC18 GLT8D1 HOOK3 SELENOP OPRL1 SMOC2 NCF2 SERINC1 SSTR3 PDZD7 TANGO2 UGP2 FTO PRKCI ZBTB47 NR2F2 ZNF362 SEMA3A RAB30 KCNJ16 PALLD MAN2B1 THEMIS PRSS51
BDNF GRK4 RNF19A HTR1D GPR137B MXD4 PNPLA7 CDK19 CIAO3 KALRN AP2M1 SNAP47 IL33R GYG1 RGS10 LMNA FICD SLC9D1 TAP2 SMAD6 HBP1 DNAJB2 ABLIM3 IDE SEMA3C
CPEB3 PDGFC OGN TRIM21 ZBTB24 SACK1H TOP2B PDGFB PRSS23 RTL3 PMP22 TIGD5 CYLD EXOC3L1 FERRY3 PKHD1 PEX6 IL6 DNAJC12 NAGK CCN4 TOB1 VMAC SGPP1 IDS
IL7 RBAK EXPH5 HABP4 TOM1 HEY2 SGCB INHBB ZG16 EIF5A2 RHOBTB1 RIPOR2 GPR87 ZNF579 SERPINI1 GDNF GSN TRIP6 CLMN PTGS2 FAM135B TP53INP1 CYTH1 VPS53 INPP5J
SYBU DLC1 PALMD GRIN3B SYN2 SOX21 KLHL21 C6orf141 MDFIC2 SAMD9L HACD4 LYNX1 DMD IMPACT CDC37L1 VSIG10 PTPRD PRRT3 SIKE1 LYPD6B TTC23L LRRCC1 NAALADL2 ADRB2 AKAP6
AOPEP GRM4 ATXN7L3B RASSF7 HECTD4 CD99L2 SMPDL3A TBC1D2 PDZD4 SNX15 DLK2 RUBCN MAGEE1 FRMD6 GALR2 BORCS5 ARHGAP23 HYKK RASSF2 UNC13B STIM1 CNN1 TCF7L2 WLS EVI5L
UBE2R2 SNAI2 NFU1 CHRM3 GABARAP FAM124A VCAN STAMBP ZFP14 CYP1B1 CPNE8 RCAN2 CEP68 SHROOM1 GTSF1 FAM161A TGFB2 FAM114A2 TMIE CCL5 DUSP14 ACTA2 FAT4 TMEM43 LGR4
MARCKS DLGAP4 SLC22A14 AEBP2 LFNG ATL3 ARHGEF10L MGAT1 CDH12 ISLR TGFB1I1 PKD1 AAMDC SLC51A SOBP IGSF11 CHST12 HSPB2 PARM1 GPLD1 SEPTIN11 LIN28B COL6A2 GALNT13 TMEM167B
GDF5 CEP295NL ZNF791 CCN1 DACT2 TEF AGTRAP SDC2 CDK14 TPRG1L TBC1D9 PAPOLB APLP2 GLUL CACNB3 ARMC9 FGF5 FOXP1 STAT5A RBM12B LACTB VSIG10L SYNPO FGFR2 LPAR2
TMEM59L SLC41A3 HYAL3 FAM171A2 SIM1 DIO3 TMEM123 CPED1 TP53INP2 RAB11FIP2 RRAS2 DIAPH2 GPR174 GFRA2 COL5A2 SYNM WNT4 CA13 CUL4B FLNB EMILIN1 DAPP1 DUSP10 PPARGC1A NFKB1
ARHGEF10 RPS27A LRRN4CL TSPO ASB15 TCP11L2 DNAJB9 NUMBL CIRSR ATXN7L1 CDC42EP2 FAM110B MYH9 CNN2 LIPT1 SCN3A WNT11 FAM107B ATXN1 PPM1E SPRTN DTX3L NUB1 ZBTB8A PFKFB2
MKRN1 ASB10 ATP11A CERKL TBC1D25 NFIX CAST IFNGR1 NAAA ADGRF5 ZNF827 KLHL26 SLC35F5 ZNF672 PLCD1 USP49 ADAMTS15 SH3BP4 SLC49A4 ADCK2 DENND2B CSTPP1 IGFBP7 SLC6A6 HNF1B
HCFC1R1 PACSIN3 S100A13 PKP2 LYSMD4 COL11A1 KCTD7 FZD8 MECOM SUN2 FOXN3 TRPM8 KCTD6 SYTL2 CLN6 GZMM CSRP1 VGLL3 FAM161B SLC14A2 KLHL28 DOCK11 KLF6 SLC25A20 INPP5K
SCNN1A KLC1 THSD7A DTX4 SRPK3 CRIM1 ARID4B CDC42EP3 SMPDL3B ACAD11 NME5 MPP1 DUOX2 PLAAT3 HERC6 RUSC1 PTMS PLIN2 SCUBE3 FSTL1 XKR4 ATG9A SEMA3E CD302 HLF
DNMT3A ACAD9 HSPB6 IL15 CPNE2 TIMP2 KIF1B NTN4 EYA1 PLSCR2 ANAPC2 SIDT2 CACNA2D1 C1RL TEX26 UTRN ZBTB5 KIAA1143 TSKU KANSL1L VIPAS39 RUFY2 CALHM5 MYL10 ITGB8
SPON2 FILIP1L SLC6A8 LAMB3 MYADM SLC25A16 NTN1 EPHB6 VEZF1 CYP4V2 PPEF1 PDE8A WNT16 ZNF512B MISO1 MKNK2 ATG14 EPB41L2 PATJ VCL FKBP9 CRYBG1 NCALD TBC1D19 RIGI
NR1H3 VPS9D1 DUSP8 RGP1 CRISPLD1 GLIPR1 MIP FBLN5 LGALS8 TMEM45A LMO7 VEGFD PPP2R2B LRRC15 CNN3 TSC22D2 THSD1 SLC4A2 TCTA GOLGA1 PHF20 ADAM32 IRX5 PLPP6 KCTD10
SEMA3D TRAM2 SMARCA1 KIF5A SNX7 PERP YJEFN3 SH3RF2 GRB14 MAF PARP9 AKAP12 GPAT3 BMPER DDR1 NPY1R KCTD20 SCARA3 RNF181 ZMIZ1 VPS8 CHST3 DEPDC7 ADCYAP1 NFATC1
IL17RC MASP1 TMTC4 CLXN CCL2 ADGRG2 C1orf198 FST MME SYNGAP1 BKGD NARF MSRB3 PLK2 PPARG MYCBP2 PKIA ZNF318 SERPINE1 CRELD1 GPR17 CATSPER2 TGFB3 SLC2A13 TIMP3
ARVCF PARP3 ACAA1 EBPL TCF7L1 LYPD1 TMEFF2 SDC3 ATN1 IDUA BAALC LRRD1 PLEKHA1 CYP4B1 PIP5K1A TGFBR2 WDR11 NPR2 ANGPTL8 NIPSNAP2 MID2 MYO7A HFE CDH3 IFI35
SAMD14 CRCT1 BCAR1 GXYLT2 SLC24A3 SSC5D ARHGEF17 LATS2 GALNT5 TMEM86A KANK2 TMEM50A ETFDH SPTLC3 AKAP3 TMEM67 WDTC1

Decreased expression (894):
LRRC2, DNER, IL4R, C16orf54, FSTL4, RBM38, FUT4, BEND7, PI4K2B, ATP8A1, WNT5A, WNT7B, IER5L, TMEM179, EPN2, TINF2, TCIM, FAM185A, NFYB, TGDS, SLC9A2, PRKCB, CADM1, AMIGO2, ATP10A,
SEMA4B, NCAPG, ANKRD66, ATP2C2, CD276, SLC25A33, SLC17A6, SLC14A1, ITGB2, SPRY2, BTC, DNAJC22, KCNH2, RGS2, KCNF1, PTPN22, COL6A5, SMTN, RGS14, BORA, HUS1, BOLA1, ABCB1, CFLAR, MBLAC2,
MYH10, FADS1, GPSM3, FAM78B, TAFA2, OLFM1, PRKAR2B, MTBP, MFSD2A, EML1, ANKH, ASAP2, INPP4B, DAGLB, OAF, PPIF, RAP1GAP, ARHGAP6, ARHGAP19, AGPAT5, MLH1, TSLP, MUC5AC, PLK3, C6orf132,
IL11, ZNF503, RMI2, RNF220, SDF2L1, RAB27B, XTBD1, SEMA6B, RGMB, SMARCA2, CCDC85C, CCDC69, SH2B3, GPR85, DPF1, EXOC6, MYL12B, KRT23, SOCS6, POLD1, GALNT3, CHAC2, PDK1, SH2D5, UBL3,
COL24A1, CA12, APBB1IP, PIGA, DCDC2, BEND6, KRT39, LIFR, ATF6B, SNTB1, PHLDA1, FLT4, EPCAM, USP10, RNF126, DAGLA, HPDL, LECT2, TSPAN15, PEAK1, MYEF2, SNAP25, SLC16A1, ARRDC3, INSM1,
CLDN2, C3AR1, PROKR1, NUP160, ACE, NPTXR, FKBP4, ITGA4, F2RL1, CLIP4, TSHZ1, LSR, RNF182, MTDH, IDO1, MGAT4A, SPSB4, SPINT2, GCK, HSD17B12, TNFRSF21, AK2, ADGRA2, HOMER1, CSF3,
C15orf62, DUSP4, RFX8, EHD4, BBLN, PCSK9, SLC2A1, KCTD13, DDX11, CELF4, SMS, MLKL, RAP2A, PTPN5, RASL11B, SOAT1, ANXA9, GSG1, SIGIRR, TRIM54, SOX13, MEDAG, MSH3, KRT27, KLHL34,
DHX34, WIPF1, PDXP, TRPA1, PRODH, TCOF1, FETUB, PRSS16, SEPTIN6, MSMO1, ANGPTL2, SACK1G, CRACDL, SC5D, C9orf40, GLOD5, PLPP2, KIAA1328, DAB2, GFOD1, BCL6B, CKB, SCRIB, SPATA13, PIGQ,
CTSL, QRFP, TRIOBP, GAS2, TMEM200A, BIN1, DDHD1, DHH, NBEAL2, CST6, SHMT2, IGFBP4, PDE6B, LIF, CCDC14, SCIN, IGFBP5, SPRY4, PTCHD1, TKT, KRT18, ETV1, C5, TMEM271, SH3BP2,
UNG, TRIB2, SIPA1L2, TGFA, PDLIM2, EFHD2, KCNK2, IDO2, TENM4, PADI1, BMP7, TNS4, STEAP3, RAP1GAP2, POLR3G, MRPL38, CASP3, TUBG1, EGLN3, MORC4, ARID3B, RGS20, FADS2, RRP1B, LBH,
SH3KBP1, KLHL3, MYOF, CCND1, ANKRD9, TRH, DTNB, CNKSR3, NMNAT2, PHC2, PRR5, E2F8, SLC38A1, DUSP6, PLCH1, RBPJ, METTL26, ASB11, SYT16, ENTREP1, CAMK2N2, SH3BGRL2, FUT8, RTKN2, PTPN6,
POLE2, RNF183, ALDH1A3, DNAAF3, TGFBR3, CREB5, CHRNB1, ABTB3, FOXR2, TSPAN1, MAP3K2, SOCS5, PLAU, ATF6, DENND11, RGS3, GREM1, HAP1, KPNA7, KCNK5, ADAMTS4, GSDME, BZW2, GPR149, BAG4,
EPAS1, LCK, ENOX1, N4BP3, CHST2, KCNE3, WDR5, DOCK9, C7orf57, SEL1L3, PLEK2, SMG9, ISYNA1, EGFLAM, BARD1, PACRG, MCTP1, PROKR2, IGSF5, EGR3, SLC29A1, IRF8, CBLN1, GALNT12, ST8SIA6,
TIGIT, M1AP, PLAC1, OSGIN1, POLD2, TNNT2, HMGA1, FAH, FAT3, CXADR, FAM131B, TOM1L2, FLT3, TUBB3, POLA2, GOLM1, MMP13, NIBAN1, DMPK, ZFP36L2, KBTBD11, ARAP3, DDIT4, TEX11, MRC1,
PLXNA4, PGAP1, NRG2, ANK1, SELE, C8orf74, DMWD, RGS17, SPP1, SNX25, DUSP2, CDH26, EGR1, CPNE9, NEFL, NPTX1, TNFSF9, SIGLEC15, ZDHHC21, RAD18, DNAAF5, GPSM2, PRPS1, PITX1, CXCR2,
KLHL1, MBOAT1, PCED1B, HBEGF, NUP37, KCNG3, PEAR1, TCF7, SLC35G1, PCOLCE2, SUV39H2, OTOP1, CENPV, AHCY, SGSM3, AQP5, ETV4, GFRA4, TRPC7, B4GALT3, MIPOL1, PADI4, ITGA1, OMA1, FMNL2,
ZBED3, PADI3, C1QL2, METRN, AGFG2, ARHGAP18, UNC13C, BPIFB3, NRCAM, MMP10, ZNF7, SDCBP2, MUC5B, NOTCH1, TRIB1, ENTREP2, PRXL2A, HS6ST2, CHRND, APCDD1, BMP2, C9orf152, C11orf97, PPP1R1B, CDK9,
ANXA13, ODC1, KCNH1, PILRA, SPACA9, SLC20A2, SYCE2, ITGB7, RP1L1, MUC1, BCL2L14, FZD4, ETV5, TMEM74, SPRED1, PLEKHA7, UBE2Q2, CDA, GFPT2, SGMS2, EDNRA, PTGES, ST3GAL1, ARPC1B, HNRNPA3,
CPB1, RNF113A, SLC16A3, CEP164, MAP2K6, KLHL25, IL10, BACE1, PCSK6, BCKDHB, HAVCR2, TNNI3K, SLCO3A1, DUSP5, ERMP1, CD14, CACNB2, ARHGEF7, ITLN1, MSH6, STK39, CMSS1, RGL1, CTH, E2F2,
CHST1, BCL2L1, TBC1D1, UBALD2, SPNS2, CRABP1, ACLY, BICDL1, CCDC88C, EVI2A, SLC1A5, CD300LB, PHGDH, PDE9A, AFG3L2, EPS8, DLG5, RAD51B, NKAIN1, FRY, DNAJB5, FGD6, C1QL3, NEK6, SLC68A1,
STYK1, FLT1, NSD2, SPATA24, MACROH2A1, SLC45A4, CDK20, SHC4, HMGA2, THSD4, PTER, CDH6, PAPSS1, ARHGAP22, BFSP1, OTUD4, RGS8, RAPGEF4, SPRED3, AREG, DHRS7C, SLC4A8, REPS1, RIPPLY1, REEP4,
HAS3, SOX9, PALS2, SH3PXD2B, TMEM229B, GGCT, ADIPOR2, THOC5, HSD17B10, PMVK, DOCK8, BCL2, MUC20, ARHGAP45, F2R, TMEM51, PFDN4, PHEX, PROSER2, NMT2, TMEM158, NRARP, POC1B, MIGA1, SSBP4,
TAF4B, ADISSP, GRHL2, CHD5, CTSC, LIMD2, PYCR2, SEMA7A, CDC25B, PRSS22, MRPL52, AFAP1L1, GEMIN8, EEF1E1, MTHFS, AZGP1, MSX1, RAB31, DKK2, SULF2, FBLN1, EVI2B, KHDRBS2, KCNN4, FAM20C,
CYSTM1, RABEPK, SUV39H1, P2RY2, MAP3K6, STC1, PREX1, PABPC1, SHANK3, TIAM1, FDFT1, STN1, SBF1, ENTHD1, ADAMTS14, DLGAP1, DHCR24, ITGA2, LASP1, TUBA1C, KRT8, PRKG2, CACNA1I, TGFBRAP1, GAD2,
RUVBL2, LPCAT4, APOBEC1, FXYD5, VANGL2, CFAP298, FMNL3, LRATD1, CHLSN, PARVB, LRP8, MILR1, RASA2, PRDM8, COPS3, SOX7, CLDN3, RPS6KA4, PROS1, LAMB1, DUSP9, MTLN, PADI2, PTGIR, SLCO2A1,
QDPR, NAA11, EOMES, PFKFB3, PITPNC1, GALNT1, LYAR, CD82, RASEF, CACNG8, UNC13A, WFDC2, MTCL1, RTN2, PIM3, ITGB4, SERPIND1, HSPA12B, ABHD17C, JUN, ERN1, TRIM66, MIF, TOR4A, FOSL1,
TGFBR1, SLC35D1, DLL4, NES, AQP8, ESM1, ADGRE5, EYA2, TNR, SEC11C, FBF1, ACSL6, STING1, LAT2, COQ2, PHLDA2, E2F4, RGS16, ANKRD28, COL15A1, SERPINB2, RRAGB, SLC19A2, ACY3, R3HDML,
SAXO6, SCN5A, SFT2D1, ACKR3, SP5, WDR36, PAPLN, TMEM171, TRIP13, NUP210, COASY, ACMSD, PFDN1, FASTKD1, PLS3, DGLUCY, PRELID2, EVA1C, NRN1, UPP1, PIWIL4, TDRD9, SEMA6D, PTPN9, RAB15,
GPR3, EZR, LIPG, DPYS, LONRF3, DDX41, RPL8, ENKD1, RALGPS2, CCBE1, ALLC, HK2, RBPMS2, SMIM36, ALAD, IFT54, SHMT1, MTMR10, GCHFR, SPEF1, RITA1, FER1L6, SPOUT1, TPRG1, CABLES2,
SFXN5, MT3, ACAP1, FGF2, ANP32E, CEBPA, GAS2L1, STOM, CAMK2B, SOCS3, BDKRB2, LSP1, IL12RB1, PACS1, SYNJ2, LVRN, PHLPP1, GCAT, HAO1, SLC25A48, FRMD4A, PPARGC1B, FNDC4, CCK, SLC17A8,
DEF6, LIPT2, RAB20, ADSS2, GDPD5, SOCS1, UBASH3B, BBS12, SCN8A, INO80C, ITPRID1, ITGA6, MEGF10, SLC25A13, TMEM163, TM7SF2, IL33, DTD2, SIPA1L3, NPY4R, LAMA3, MGAT5, E2F1, MCTP2, TUBB6,
IQGAP2, ACAN, FANCF, PPM1L, CNKSR2, TRPM2, CARD6, KIF5C, GOLM2, ERP27, ERRFI1, SRD5A1, ISM1, SLCO4A1, B4GALT7, MBOAT2, NGEF, ELFN2, HHIP, CA8, MEX3B, PDXK, CSTF2, ACSBG1, VGLL2,
CYB561, CFAP57, GPRC5A, CCR1, ZNF608, CLDN6, AQP1, LGR6, CD53, PHF19, PDIA6, TIMCC, LAD1, SGSM1, ODAPH, SEPTIN9, HILPDA, FASN, CSGALNACT1, NR2F1, FMNL1, RASA1, DOCK4, MBOAT7, TMCC3,
BACE2, MRPS6, JMJD7, EPSTI1, SLC30A4, CFAP92, CEP85, AARSD1, NUP107, DYRK3, NRXN3, STARD10, IVNS1ABP, AK5, LY6E, CLDN18, PLLP, GAS1, SYT12, THBS2, RBBP8NL, SLC45A3, RBM47, RABGGTA, MDGA1,
KCTD4, CCR7, CXXC5, MAST4, CYTH4, TSFM, PRSS56, FGF19, C1QL1, CDH15, UBE2T, FGF1, RUNX1, DENND3, INSIG1, ANTXR2, CMTM6, ANKS1B, FBXL14, MAPK10, ARL4C, NR4A1, COL6A3, PGF, NPHP4,
FAM43A, KLRG1, SLC39A14, AP1S3, SLC22A23, SPRED2, EMP1, CSF2, CBS, RAI14, ARL4A, FKBP5, BPIFB4, SAMD5, GALK1, ZNF277, JADE2, TMEM18, ZFAND4
